Organism: Homo sapiens
Source: Enrichr library LINCS L1000 Chem Pert
Set type: genes differentially expressed after treatment with a drug or compound
Resource: https://clue.io/

Up-regulated or higher (41):
CBFA2T2, CDK10, CACYBP, CCNL2, NAXD, GMNN, CASP6, GNB5, DRD1, BATF, CAT, ASS1, CPNE1, C2orf68, CENPS, CHRND, LDLRAP1, BRCA2, CLTA, DLGAP1, CIZ1, CHRDL1, ARHGAP28, ADH5, NR2C2,
EP400, DLGAP4, CLCN7, EPRS1, DSG2, GAR1, CDK16, NUP62, PODNL1, FN1, CA12, ACSBG1, AURKA, KANSL1L, DECR1, CLPX

Down-regulated or lower (40):
- ACOX1 (acyl-CoA oxidase 1)
- ALDOA (aldolase, fructose-bisphosphate A)
- ANGEL2 (angel homolog 2)
- APBB2 (amyloid beta precursor protein binding family B member 2)
- APOE (apolipoprotein E)
- CALHM2 (calcium homeostasis modulator family member 2)
- CARMIL1 (capping protein regulator and myosin 1 linker 1)
- CDC14B (cell division cycle 14B)
- CDK7 (cyclin dependent kinase 7)
- CLEC1B (C-type lectin domain family 1 member B)
- CTBP2 (C-terminal binding protein 2)
- CXCL2 (C-X-C motif chemokine ligand 2)
- CYLD (CYLD lysine 63 deubiquitinase)
- DDR2 (discoidin domain receptor tyrosine kinase 2)
- DKK3 (dickkopf Wnt signaling pathway inhibitor 3)
- ENPP1 (ectonucleotide pyrophosphatase/phosphodiesterase 1)
- FUBP1 (far upstream element binding protein 1)
- HTATSF1 (HIV-1 Tat specific factor 1)
- HTR5A (5-hydroxytryptamine receptor 5A)
- IL16 (interleukin 16)
- ITGB3 (integrin subunit beta 3)
- KDR (kinase insert domain receptor)
- MTCL1 (microtubule crosslinking factor 1)
- NMRK1 (nicotinamide riboside kinase 1)
- NPBWR2 (neuropeptides B and W receptor 2)
- NR2F6 (nuclear receptor subfamily 2 group F member 6)
- NRIP3 (nuclear receptor interacting protein 3)
- OR10J1 (olfactory receptor family 10 subfamily J member 1)
- OR7C1 (olfactory receptor family 7 subfamily C member 1)
- PKLR (pyruvate kinase L/R)
- PMP22 (peripheral myelin protein 22)
- PMPCA (peptidase, mitochondrial processing subunit alpha)
- PNLIPRP2 (pancreatic lipase related protein 2 (gene/pseudogene))
- POU4F2 (POU class 4 homeobox 2)
- PRPF18 (pre-mRNA processing factor 18)
- RARB (retinoic acid receptor beta)
- ST3GAL6 (ST3 beta-galactoside alpha-2,3-sialyltransferase 6)
- TANC2 (tetratricopeptide repeat, ankyrin repeat and coiled-coil containing 2)
- TG (thyroglobulin)
- WASHC3 (WASH complex subunit 3)

Gene list: CPC008 HEPG2 6H-BRD-K45399554-10.0
